GSE149621 2 V 1 OLAPARIB HUMAN
Homo sapiens, Enrichr library RummaGEO DrugPerturbations 2025

Study: GSE149621
Set type: genes differentially expressed after treatment with a drug or compound
Resource: https://rummageo.com/

Up-regulated or higher (1224):
AARD, ABCA7, ABCB10, ABCB6, ABL1, ABLIM1, ACADM, ACER3, ACP2, ACSS2, ACYP1, ADAMTS10, ADAMTS12, ADAMTS15, ADAMTS3, ADAMTS4, ADAR, ADCY7, ADCY8, ADCY9, ADD1, ADGRE5, ADGRG6, ADIPOR2, ADORA1,
ADORA2A, AFAP1L2, AGO4, AHCTF1, AHCYL1, AHDC1, AIG1, AJUBA, AKAP5, AKIRIN1, ALCAM, ALDH7A1, ALG1, ALG8, AMIGO3, AMOTL1, AMOTL2, ANK1, ANKFY1, ANKIB1, ANKRD11, ANKRD46, ANKS6, ANTXR1, APLN,
APLP2, APOBEC3F, APOL1, APOL2, APOL3, APOL6, APOLD1, AREG, AREL1, ARGLU1, ARHGAP19, ARHGDIB, ARHGEF10, ARHGEF11, ARID4B, ARRDC4, ARSD, ARTN, AS3MT, ASCC1, ASF1B, ASPM, ASS1, ATAD2, ATAD5,
ATOH8, ATP11C, ATP13A2, ATP2B1, ATPAF1, ATPSCKMT, ATXN7, AUNIP, AURKA, AVL9, AZIN2, B2M, B3GLCT, B4GALNT4, BAIAP2L1, BAMBI, BAZ1A, BAZ2A, BCAM, BCL2L11, BDH1, BDKRB2, BDP1, BFSP1, BICC1,
BIVM-ERCC5, BLM, BLTP1, BLTP2, BMS1, BOC, BRCA1, BRINP1, BRIP1, BRPF3, BRWD1, BST2, BTAF1, BTN3A1, BTRC, BUB1, BUB1B, C1GALT1, C1GALT1C1, C1orf21, C1orf216, C1R, C1RL, C1S, C4orf46,
CADM1, CALM2, CAND2, CARD8, CARNMT1, CASP7, CASP8, CASP8AP2, CBX7, CCAR1, CCDC102B, CCDC125, CCDC127, CCDC14, CCDC18, CCDC33, CCDC47, CCDC77, CCDC80, CCDC82, CCL2, CCL5, CCN3, CCNB1, CCNC,
CCND1, CCNE2, CCNF, CCNT2, CCPG1, CD40, CD46, CD99L2, CDC25A, CDC25C, CDC42BPA, CDC50A, CDCA2, CDCA5, CDCA8, CDH11, CDK1, CDKN1B, CDKN2B, CDV3, CELSR3, CEMIP2, CENPA, CENPE, CENPF,
CENPI, CENPK, CENPT, CEP128, CEP135, CEP152, CEP170, CEP192, CEP295, CEP78, CFAP298, CFAP298-TCP10L, CFH, CHAF1A, CHD1L, CHD7, CHD8, CHGA, CHIC1, CHST10, CHST3, CILP2, CKAP2L, CKAP5, CLASP2,
CLCA2, CLDN11, CLDN2, CLIC5, CLNS1A, CLOCK, CLSPN, CMPK2, CNKSR3, CNTNAP3, CNTRL, COL12A1, COL15A1, COL1A2, COL3A1, COL5A1, COMMD2, COQ2, COXFA4L3, CPAP, CPOX, CPSF6, CPT2, CRACDL, CRIM1,
CRISPLD1, CSF1, CSPG4, CSPP1, CSTF2T, CSTF3, CTDSP2, CTDSPL, CTNNB1, CTSO, CTSV, CUL4B, CUTC, CXCL1, CYP1B1, CYREN, CYTH1, DBF4, DCAF12, DCAF16, DCAF8, DCLK2, DDAH1, DDIAS, DDIT4,
DDR1, DDX1, DDX3X, DDX52, DDX60, DDX60L, DEK, DENND2A, DEPDC1B, DGAT1, DGCR8, DHDDS, DHFR, DHRS11, DHTKD1, DHX36, DIAPH3, DICER1, DIDO1, DIO2, DIP2A, DISP2, DLC1, DMRTA1, DMTN,
DMXL2, DNA2, DNAAF9, DNAH6, DNAJA1, DNAJB4, DNAJC1, DNAJC5, DNAJC9, DNASE1L1, DNMT1, DPY19L4, DSCC1, DSN1, DTX3L, DYNC1LI2, DYNC2I1, DYNLL1, DYNLL2, DZIP1, DZIP3, E2F1, E2F2, ECHDC1, ECHDC2,
ECT2, EDEM3, EFCAB14, EFNA5, EGLN3, EIF2B2, EIF2S2, EIF4G3, EIF5, EIF5B, ELAVL2, ELF2, EMC3, EMP2, EMP3, EMSY, ENC1, ENG, ENPP1, ENTPD2, ENTPD4, EOGT, EPHX1, EPN2, ERAP1,
ERBB2, ERCC6, ERCC6L, ERI2, ESCO2, ESF1, ESPL1, EVA1C, FADS2, FAM111A, FAM111B, FAM133B, FAM187A, FAM234B, FAM43A, FANCA, FANCC, FANCD2, FANCI, FANCL, FANCM, FAR1, FARP2, FASTKD5, FBF1,
FBXO10, FBXW7, FEN1, FERMT2, FHIP2A, FIGN, FIGNL1, FKTN, FLRT1, FNDC3A, FOXC1, FOXN3, FRAT1, FRG2, FTH1, FUCA2, FURIN, FUS, FZD4, GALNT10, GALNT11, GALNT15, GAS6, GASK1B, GATA2,
GBA2, GBP4, GEN1, GIGYF2, GINS1, GINS4, GK5, GKN1, GLS2, GLYR1, GMNN, GNAI1, GNG11, GOLGA1, GOLGA4, GOLGA8A, GOLGA8B, GOLGB1, GPAT4, GPATCH11, GPHRA, GPR19, GPR37, GRAMD1C, GRAMD2B,
GRHL3, GSDMD, GSTCD, GSTM3, GTF2H2C, GTSE1, GUCY1A1, GUCY1B1, GYG2, GYPC, HAS2, HAT1, HAUS6, HCN2, HDAC1, HDDC2, HEG1, HELZ2, HENMT1, HERC5, HERC6, HEXIM1, HGSNAT, HIF1AN, HIP1,
HLTF, HMGB1, HMGN3, HMMR, HNRNPA1, HNRNPA2B1, HNRNPAB, HNRNPU, HOXA10, HOXC10, HOXC12, HPGD, HS6ST1, HSPH1, HYCC1, HYCC2, IARS1, ICA1L, ICAM1, ICOSLG, ID3, ID4, IFI30, IFI35, IFI44,
IFI6, IFIH1, IFIT1, IFIT2, IFIT3, IFIT5, IFITM1, IFITM3, IFNGR1, IFT54, IFT81, IGF2BP3, IGFBP4, IKBIP, IL13RA1, IL15, IL17RC, IL1RAP, IL6ST, INA, INPP1, INPP4A, INPP4B, INPP5A, INTS8,
IQGAP1, IRF1, IRF2BPL, ISY1-RAB43, ITFG1, ITGA10, ITGA2B, ITGA4, ITGAV, ITM2C, ITPR1, IVD, IVNS1ABP, IWS1, JAG1, JAG2, JUP, KAT6A, KCNB1, KCNT2, KCTD1, KHNYN, KIAA0319L, KIAA1143, KIF11,
KIF14, KIF15, KIF1C, KIF20A, KIF20B, KIF23, KIF24, KIF2A, KIF3B, KIF4A, KIN, KIRREL1, KLHDC8B, KLHL27, KLRC3, KMO, KMT5A, KNL1, KNTC1, KPNB1, KRABD2, KRCC1, KRI1, KRR1, KRT18,
KRT7, KRT81, L1CAM, L2HGDH, LAG3, LAMB1, LAMC1, LARP7, LBR, LENG8, LGALS3, LGALS3BP, LIFR, LIMA1, LLGL1, LMAN2L, LMBR1L, LMLN, LMNB1, LMO7, LOC102724428, LOXL3, LOXL4, LPAR1, LPAR6,
LPCAT1, LPCAT3, LPIN3, LRATD2, LRG1, LRP6, LRP8, LRRC24, LRRC32, LTV1, LUC7L3, LUZP1, LY6E, LYRM7, MADD, MAL2, MALSU1, MALT1, MAML1, MAN1A1, MAP3K7, MAP7D3, MAPK8IP2, MARCHF6, MARCKS,
MAT2A, MBD4, MBLAC2, MCM8, MED23, MEF2B, MELK, MELTF, MERTK, MESD, METAP2, MFAP1, MFN1, MGAT4A, MIER1, MKI67, MKNK2, MLLT1, MLLT6, MMP12, MND1, MOB4, MOGAT1, MOGS, MOV10,
MPHOSPH6, MPHOSPH8, MRM2, MRS2, MRTFA, MSH2, MSL1, MTA2, MTBP, MTCL2, MTERF2, MTERF4, MTF2, MXRA5, MYBL1, MYBL2, MYCBP, MYEOV, MYH10, MYO15A, MYRF, N4BP2L2, NACC2, NADK2, NASP,
NBPF1, NBPF11, NBPF3, NCALD, NCAPG, NCAPG2, NCAPH, NCK1, NCOA5, NCOA7, NCOR1, NCSTN, NDC80, NDST1, NDUFA1, NECAB1, NECAP1, NECTIN2, NEDD4, NEDD9, NEK9, NEMF, NEURL1B, NFATC2IP, NFRKB,
NFYB, NINJ1, NIPBL, NKD2, NKIRAS1, NLRX1, NMNAT2, NNMT, NOTCH3, NPIPA2, NPIPA8, NPIPA9, NPRL2, NQO1, NR2F1, NRBP2, NRSN2, NSF, NSRP1, NSUN2, NT5C2, NUB1, NUDT4, NUP210, NUP50,
NUP58, NUSAP1, NXN, OAS2, OAS3, OASL, OGA, OGFR, OGFRL1, OGT, OLFM1, OLFM2, OLFML2A, OLFML2B, OPHN1, OSMR, OXSR1, P3H2, P3R3URF-PIK3R3, PABPC3, PADI2, PADI3, PALS2, PANK1, PAPPA,
PARD6G, PARG, PARP1, PARP10, PARP14, PARP2, PARP9, PARPBP, PAXBP1, PCDH20, PCF11, PCK2, PCLAF, PCM1, PCMTD2, PCNA, PCNT, PCYOX1, PDCD10, PDE4B, PDE7B, PDE8B, PDK3, PEAK1, PEDS1-UBE2V1,
PEG10, PGF, PGGT1B, PGPEP1, PHF20L1, PHLPP2, PHTF2, PHYHIPL, PIF1, PIGB, PIGX, PIK3C2A, PIK3R3, PIKFYVE, PITPNA, PLAAT4, PLCD4, PLCG1, PLCL2, PLCXD1, PLEKHA4, PLEKHA6, PLEKHB2, PLEKHG4, PLK2,
PLOD2, PLPPR3, PLSCR1, PLSCR4, PLXDC2, PLXNA1, PLXNB2, PLXND1, PNISR, PNMA1, PNMA2, PNMA8A, PNRC2, PODN, POFUT1, POLA1, POLD3, POLH, POLK, POLR1A, POLR2L, POLR3G, POMT1, PON2, POSTN,
PPA2, PPDPFL, PPFIA1, PPIF, PPIG, PPP2R1B, PPP4R2, PPP6R3, PRAG1, PRC1, PRDM2, PREPL, PRICKLE1, PRLR, PROC, PRPF40A, PRRC2C, PSAT1, PSIP1, PSKH1, PSMB10, PSMB2, PSMB8, PSMB9, PSME1,
PSME2, PSPC1, PSRC1, PTCH1, PTER, PTGES, PTGFRN, PTGR1, PTGR2, PTK2B, PTK7, PTPN12, PTPN13, PTPN3, PTPRS, PXDN, PXMP4, PYDC1, QKI, R3HCC1L, RAB11FIP1, RABGAP1, RAD54B, RAD54L, RAPGEF2,
RARRES1, RASA2, RASL10B, RBBP6, RBBP7, RBL1, RBM12, RBM25, RBM41, RBM5, RBSN, RCC1, RCC2, RDH10, REEP3, RER1, RERG, RFWD3, RGPD1, RGPD6, RGS5, RHOBTB2, RIGI, RIMS1, RIMS2,
RIPK1, RMDN3, RNF34, RNF38, ROCK1, ROCK2, RPAP2, RPS6KL1, RRBP1, RRM2, RRM2B, RSU1, RTP4, RUNX3, RXFP1, RYK, SACK1D, SALL2, SAMD11, SAMD9, SAMD9L, SAMHD1, SASS6, SBSPON, SCARA5,
SCG2, SCGB1D1, SCLT1, SCML1, SCML2, SDC1, SDC3, SDF2, SDHA, SEC14L3, SELENOP, SEMA3A, SEMA3F, SEMA4B, SENP2, SERBP1, SERF1B, SERPINI1, SESN1, SETMAR, SFMBT1, SFPQ, SGO2, SGSH, SGSM1,
SGSM2, SH2D4A, SHC1, SHCBP1, SHISAL1, SIPA1, SIPA1L2, SIRPA, SIRPB1, SIRPG, SKA3, SLC15A3, SLC25A13, SLC26A6, SLC2A11, SLC2A3, SLC30A6, SLC35B3, SLC35F2, SLC39A8, SLC43A2, SLC5A6, SLC6A9, SLC7A11, SLC9A1,
SLC9A7, SLCO4A1, SLF1, SLF2, SLFN12, SLIT3, SLITRK4, SLITRK6, SLK, SLTM, SLX4, SMAD6, SMARCA1, SMARCA5, SMC1A, SMC4, SMC5, SMCHD1, SMIM13, SMYD4, SNAPC1, SNED1, SNN, SNX1, SNX4,
SNX7, SOS1, SOWAHD, SOX8, SPAG5, SPARC, SPC25, SPDL1, SPDYE2, SPECC1L, SPIDR, SPOCK2, SPON2, SPOPL, SPPL2A, SPPL2B, SPRY2, SPRY4, SPTAN1, SRD5A3, SREK1IP1, SRPK1, SRR, SRSF1, SRSF11,
SRSF2, SRSF5, SS18L1, SSB, SSBP3, SSH1, STAT1, STAT3, STIL, STING1, STK38, STMN1, STMN3, STOX1, STRA6, STRADB, STRBP, STS, STX17, STXBP5, SUGP2, SUN1, SUSD2, SUZ12, SVEP1,
SYCP2, SYDE1, SYNE2, SYNJ1, SYNM, SYP, SYT12, SYT15B, TACC3, TAF1, TAF15, TAF3, TAF5, TARDBP, TASOR2, TBC1D13, TBC1D2B, TBC1D8, TCAF1, TDO2, TDRP, TEAD1, TEK, TENT5A, TERF1,
TET2, TFAM, TFPI, TFPI2, TFRC, TGFBR1, TGFBR2, TGFBR3, TGIF2, TGM2, THAP12, THBS1, THOC2, THRB, THSD1, TIAM2, TIGD7, TIMELESS, TIMP3, TIPARP, TLCD2, TLE1, TLE2, TLR3, TM7SF2,
TM9SF2, TM9SF3, TMED1, TMEM165, TMEM167A, TMEM205, TMEM35B, TMEM37, TMEM64, TMLHE, TMPO, TMT1A, TMX1, TMX3, TMX4, TNFAIP1, TNFRSF11B, TNFRSF1B, TNFRSF6B, TNKS2, TNRC18, TNS3, TONSL, TOP1, TOP2A,
TOPBP1, TOPORS, TOR1A, TOR1B, TOR3A, TOX4, TP53INP1, TPD52L1, TPR, TPX2, TRIB2, TRIM14, TRIM21, TRIM26, TRIP11, TRMU, TRPV3, TSC22D2, TSPAN3, TSPAN9, TSPYL2, TTC13, TTC14, TTC17, TTC33,
TTF2, TTYH3, TUBB, TUBB2A, TUBB4B, TUBG1, TUBGCP3, TUBGCP6, TUSC3, TUT4, TXLNA, TXLNG, TXNDC11, TYMS, U2SURP, UACA, UBA2, UBA7, UBE2D1, UBE2L6, UBL4A, UBXN2A, UHRF1, ULK2, UPB1,
UPF2, UPF3B, USB1, USF1, USP1, USP12, USP28, UTP23, UTRN, UXS1, VAMP1, VASN, VAV3, VCAM1, VCL, VDAC2, VKORC1L1, VPS36, VPS54, VSIG2, VSIR, VSTM2L, WAPL, WBP4, WDCP,
WDFY2, WDR37, WDR53, WLS, WRN, WWP1, XAF1, XKR8, XRCC2, YOD1, YTHDC2, ZBED1, ZBTB1, ZBTB26, ZBTB34, ZBTB47, ZBTB5, ZC3H11A, ZC3H13, ZC3H7A, ZC3HAV1, ZCCHC17, ZDHHC20, ZFC3H1, ZFP3,
ZFYVE16, ZFYVE9, ZGLP1, ZGRF1, ZHX1, ZHX3, ZMYM4, ZMYND11, ZMYND8, ZNF100, ZNF106, ZNF181, ZNF234, ZNF257, ZNF260, ZNF266, ZNF273, ZNF286A, ZNF302, ZNF33A, ZNF354A, ZNF37A, ZNF425, ZNF445, ZNF488,
ZNF512, ZNF512B, ZNF544, ZNF587B, ZNF606, ZNF607, ZNF608, ZNF609, ZNF660, ZNF680, ZNF704, ZNF714, ZNF738, ZNF75D, ZNF813, ZNF85, ZNF875, ZNF888, ZNF92, ZNFX1, ZRANB2, ZSWIM9, ZWILCH, ZWINT

Down-regulated or lower (1566):
ABCC1 ABI1 ABL2 ACACA ACAD11 ACO2 ACOT7 ACSL3 ACSL4 ACTA2 ACTG1 ACTG2 ACTL8 ACTN1 ACTN4 ACTR3 ACVR1 ADAM19 ADAMTS1 ADAMTS18 ADAMTS6 ADAMTSL1 ADGRG1 ADH5 ADISSP
ADM AEN AFG2A AGAP2 AHCYL2 AHNAK AHNAK2 AK1 AK5 AKAP13 AKAP6 AKR1B1 AKR1C1 ALDH1A3 ALDOC ALYREF AMMECR1 ANAPC13 ANG ANKH ANKRD13B ANO6 ANPEP ANXA1 ANXA2
ANXA5 ANXA7 AOX1 AP1S1 AP1S2 AP2B1 AP2M1 AP3D1 APEX1 ARC ARF1 ARFGEF3 ARHGAP1 ARHGAP10 ARHGAP17 ARHGAP21 ARHGAP23 ARHGAP26 ARHGAP32 ARHGAP42 ARHGAP44 ARHGDIA ARHGEF2 ARHGEF37 ARID5B
ARL2BP ARL4C ARL6IP1 ARL6IP4 ARL6IP5 ARMC1 ARMC9 ARNT2 ARPC1B ARPC4-TTLL3 ARPC5 ASAP2 ATF3 ATF4 ATF7 ATG7 ATL3 ATOX1 ATP1A4 ATP2A2 ATP2B4 ATP5F1B ATP5MC1 ATP5MC2 ATP5PB
ATP5PO ATP6AP1 ATP6V0C ATP6V1D ATP6V1G1 ATP8B1 ATRAID ATXN2 ATXN2L AUH AUTS2 AXIN2 AXL AZIN1 B3GALNT2 B3GALT5 B3GNT5 B4GALT4 B4GALT6 BAALC BABAM2 BAG1 BAG2 BAG6 BARX2
BATF3 BCAP31 BCAR1 BCAR3 BCL10 BCL6 BEGAIN BHLHE41 BICD2 BIN1 BLOC1S3 BLTP3B BMAL1 BMAL2 BMERB1 BMP2 BMP6 BMP7 BMPER BNIP3 BNIP3L BOD1 BOLA2B BRD2 BRD3
BRD3OS BRD4 BRF2 BRIP1 BTBD2 BTBD3 BTG1 BTN3A3 BUB3 BZW2 C10orf90 C11orf68 C11orf87 C12orf75 C1D C22orf23 C6orf89 C8orf33 CA12 CA9 CACNG4 CALD1 CALR CALU CAMK1D
CAMK2D CAMK2N1 CAMK4 CAMTA2 CANX CAP1 CAPN2 CAPNS1 CAPZB CARD10 CARM1 CASZ1 CAV1 CAV2 CAVIN1 CBR3 CCBE1 CCDC50 CCDC6 CCDC86 CCN2 CCNB1IP1 CCNDBP1 CCNI CCNK
CCNY CCSER2 CCT2 CCT8 CD109 CD151 CD164 CD24 CD274 CD55 CD59 CD68 CD9 CDC42EP1 CDC42EP3 CDCA4 CDCA7L CDCP1 CDH15 CDIP1 CDIPT CDK20 CDK2AP2 CDKN2C CDON
CDPF1 CELSR1 CEND1 CETN2 CFDP1 CFL2 CHCHD3 CHCHD4 CHMP1B CHMP2A CHMP2B CHRAC1 CHRDL1 CHST1 CHST11 CHSY1 CIART CIB1 CIC CITED4 CKAP4 CKS1B CLCN6 CLDN1 CLIC1
CLIC4 CLIP3 CLMP CLN8 CLSTN1 CLTA CLTC CLU CNBP CNIH1 CNN2 CNN3 CNNM3 CNNM4 CNPPD1 COBLL1 COL13A1 COL18A1 COL4A1 COL4A2 COL4A5 COL8A1 COPE COPG1 COPS8
COQ9 CORO1B CORO1C CORO7-PAM16 COTL1 COX5B COX6A1 COX7A2L COX8A CPA4 CPEB4 CPNE1 CREB3L2 CREB5 CREBRF CRELD2 CRKL CRYBG1 CSNK1A1 CSNK1D CSNK2B CSRP1 CST3 CSTB CTDNEP1
CTIF CTNNAL1 CTPS1 CTSA CTSB CTSD CTSL CTTN CTTNBP2NL CUTA CYB5R3 CYP27C1 DAD1 DAGLB DAPK1 DAPK3 DARS2 DBN1 DCAF4 DCBLD1 DCBLD2 DCPS DCTN2 DCUN1D3 DDB1
DDIT3 DDOST DEAF1 DENND3 DEPTOR DESI2 DHX33 DHX34 DHX8 DIAPH1 DIO3 DIP2B DKK1 DLGAP4 DMD DNAAF5 DNAH5 DNAJC13 DNAJC3 DNER DNMBP DNTTIP1 DOCK10 DOCK11 DOCK4
DOP1B DPF3 DPM2 DPP3 DRAP1 DSC3 DSCAM DSG2 DSPP DSTN DSTYK DTD1 DUSP12 DUSP14 DUSP4 DUSP5 DUSP6 DUSP7 DVL2 DYNC1H1 DYNLRB1 DYRK2 DYRK3 EBF1 ECHS1
ECM2 EDF1 EEF1A1 EEF1G EEF2 EFNB2 EFR3B EGFR EGR3 EHD1 EHD2 EHD3 EI24 EIF1 EIF1AD EIF1B EIF2AK3 EIF3C EIF3CL EIF3D EIF3E EIF3I EIF3L EIF4A1 EIF4B
EIF4EBP1 EIF4EBP2 EIF4EBP3 EIF4G1 EIF4G2 EIF4H EIF5AL1 EIF6 ELF4 ELFN2 ELL2 ELOVL5 EMB EML1 EMP1 ENAH ENO1 ENO2 ENOX2 ENTREP3 EOMES EPAS1 EPB41 EPG5 EPHA4
EPN1 EPS8 ERC2 ERCC1 ERCC2 ERGIC1 ERI1 ERO1A ERP44 ESD ESYT2 ETS1 ETS2 EVI2A EXT1 F2R F2RL1 FAM110B FAM114A1 FAM131B FAM162A FAM167A FAM171A1 FAM222B FAM76A
FAM89B FASN FASTKD4 FAU FBLN2 FBN1 FBRS FBXL20 FBXO31 FBXO32 FCHO1 FDFT1 FDPS FGF1 FGF5 FGFR2 FGFRL1 FHIP1A FHL2 FJX1 FKBP1A FKBP1B FLCN FLNA FLNB
FLRT2 FN1 FNBP1L FNDC1 FNDC5 FOSL1 FOSL2 FOXJ2 FOXK1 FRMD4A FRMD5 FRMD8 FSCN1 FSD1 FST FTL FXR2 FXYD5 FYB1 FYN FZD7 GABARAP GADD45A GADD45GIP1 GALK2
GALNT17 GALNT2 GAPDH GARS1 GBE1 GCNT1 GCNT2 GDI1 GDI2 GET3 GFM2 GFPT2 GHITM GID4 GIT1 GJA1 GJD3 GLDC GLIPR2 GLIS3 GLO1 GLTP GLYAT GMEB1 GMNN
GMPPA GNA12 GNA13 GNAI2 GNAQ GNAS GNB1 GNB2 GNG12 GNG4 GNG5 GNPDA1 GOLGA3 GOLM1 GPAT3 GPD1L GPRC5A GPX8 GRID1 GRIN2A GRK6 GRN GRPEL2 GRPR GRSF1
GRWD1 GSN GTPBP3 GUK1 GXYLT2 GZF1 H2BC21 HACD1 HAPSTR1 HAS3 HBEGF HCFC1R1 HDAC5 HDAC9 HDLBP HEATR6 HEBP1 HERC3 HERC4 HERPUD1 HEXB HEY1 HGS HIF1A HIPK1
HIVEP2 HMCN1 HMG20B HMGA1 HMGB2 HMGCL HMGCR HMGCS1 HMGN4 HMGXB3 HMOX1 HNRNPA1L3 HNRNPC HNRNPD HNRNPL HOOK2 HRCT1 HS1BP3 HSBP1 HSD17B4 HSP90AB1 HSP90B1 HSPA5 HSPA8 HSPB1
HTR1B HTR7 HTRA1 HUWE1 HYOU1 IDH3B IDH3G IDS IFFO2 IGF1 IGF2BP2 IGFBP1 IGFBP3 IGFBP5 IGFBP6 IGFN1 IL13RA2 IL1R1 IL21R IL31RA IMPA2 INHBA INKA2 INO80B INO80D
INSYN2A INTS2 IPO4 IPO5 IPPK IRAK1 IRAK2 IREB2 IRF2BP2 IRS2 IRX3 IRX5 ISOC2 ITGA3 ITGA6 ITGB1 ITGB1BP1 ITGB3 ITGB4 ITGBL1 ITM2C ITPKB ITPRIP JARID2 JMY
JOSD1 JSRP1 JUN KARS1 KAT2A KCMF1 KCNF1 KCNH1 KCNH8 KCNK3 KCNMA1 KCTD13 KCTD20 KDM1B KDM5B KDM6B KDM7A KDSR KHDRBS3 KIF13B KIR2DS2 KLC4 KLF10 KLF11 KLF13
KLF16 KLF17 KLF3 KLF6 KLF7 KLHDC10 KLHL21 KLHL24 KLHL9 KRT15 KRT80 KSR1 KXD1 LAMA4 LAMP1 LAMTOR1 LAMTOR5 LARP1 LARP6 LASP1 LAYN LDAF1 LDLR LDOC1 LENG1
LETM2 LGALS1 LGR4 LHFPL2 LHFPL6 LHX9 LIMS1 LINGO2 LIX1L LMAN2 LMBR1 LMNA LOC112694756 LONP1 LONRF1 LOX LOXL2 LPP LRAT LRRC59 LRRFIP1 LSM10 LSM14B LTAP1 LTBP1
LTBP3 LURAP1L LYST MACF1 MAEA MAF1 MAFB MAFG MAGED1 MAGED4B MAMLD1 MANBAL MANF MAP1B MAP1LC3A MAP1LC3B MAP1LC3B2 MAP2K3 MAP3K20 MAP3K7CL MAP4K4 MAP4K5 MAP7 MAP7D1 MAPK1
MAPK3 MAPKAPK2 MAPKAPK3 MAPRE1 MARCHF4 MARCHF9 MARCKSL1 MARVELD1 MAZ MBD6 MDC1 MDH2 MED13L MED24 MEF2D MEST METAP1 MEX3B MFSD12 MGAT4B MGST3 MIA3 MICAL2 MICALL1 MID1IP1
MINAR1 MIPEP MLPH MLST8 MMP1 MMP16 MMP24OS MMP28 MN1 MNT MORC3 MPC1 MPG MPP4 MPRIP MRFAP1 MRPL49 MRPS10 MRPS14 MRPS18B MRPS30 MSANTD3 MSANTD3-TMEFF1 MSMO1 MSN
MT2A MTA1 MTCH1 MTCL1 MTM1 MTMR11 MTMR2 MTMR4 MTRR MUL1 MVD MVP MXI1 MYADM MYB MYC MYCBP2 MYH15 MYH9 MYL12A MYL12B MYL9 MYO10 MYO1E MYO9B
MYOF MYORG MYPN MZT1 NAA38 NAB2 NABP1 NACA NAPSA NAV1 NAV2 NAV3 NBDY NCAPG NCEH1 NCOA3 NCS1 NDRG1 NDUFAF3 NDUFS5 NEIL2 NEK6 NEK7 NELFE NF2
NFIL3 NFIX NFKBIZ NGF NGFR NGRN NHS NHSL1 NHSL3 NIBAN1 NIBAN2 NID1 NIPSNAP1 NKRF NKX2-5 NKX6-1 NME1-NME2 NME7 NOC2L NOLC1 NOMO1 NOMO2 NOP10 NPC1 NPC2
NPM1 NPRL3 NPTX1 NR1D1 NR1D2 NR1H2 NR2C2 NR3C1 NR4A1 NR4A2 NR4A3 NRAS NREP NRM NRN1 NRP1 NRP2 NT5DC3 NT5E NTN4 NTRK3 NUCB1 NUDT11 NUPR1 NXPH3
OAZ1 OAZ2 OCIAD2 OPN3 OSBPL10 OSBPL3 OSBPL6 OSER1 OTUD1 OXTR P4HB PAFAH1B2 PAG1 PALLD PALM2AKAP2 PALM3 PAPPA2 PAPSS2 PAQR5 PAWR PBX3 PCBP1 PCBP2 PCDHGA9 PCDHGB7
PCDHGC3 PCGF1 PCGF2 PCIF1 PCNX2 PCOLCE2 PCSK1 PCYT2 PDCD1LG2 PDE12 PDE4DIP PDE8A PDGFC PDIA3 PDIA4 PDIA5 PDIA6 PDLIM5 PDLIM7 PDPK1 PELI1 PER1 PERP PES1 PEX19
PFKFB3 PFKP PFN1 PFN2 PGAM4 PGK1 PGM5 PHACTR2 PHC2 PHF1 PHLDA3 PHLDB2 PIGT PIK3R2 PIM3 PIP4K2A PKIG PKM PLAT PLAU PLAUR PLBD2 PLCD1 PLCE1 PLD6
PLEC PLEKHA1 PLEKHA2 PLEKHA3 PLEKHF1 PLEKHM2 PLIN2 PLIN3 PLK1 PLP1 PLPP3 PLPP4 PLTP PLXNA4 PML PMM2 PNRC1 POLR1G POLR2E POLR2I POPDC3 POTEF PPARG PPFIA3 PPIA
PPIB PPP1CB PPP1R11 PPP1R14B PPP1R14C PPP1R15A PPP1R18 PPP1R3B PPP2R1A PPP2R2A PPP3CA PPP3R1 PPP6R1 PPTC7 PPY PRDX2 PRDX4 PRELID1 PRELID2 PRICKLE2 PRICKLE3 PRKCA PRKG1 PRPS1L1 PRR13
PRR5L PRRC1 PRRC2A PRRX1 PRXL2C PSMB6 PSMB7 PSMD10 PSMD3 PSMD8 PSMF1 PTEN PTGFR PTOV1 PTP4A1 PTPN23 PUF60 PVR PXDN PXK PXMP2 PYCR1 PYGB PYGL QSOX1
RAB10 RAB11FIP5 RAB21 RAB23 RAB27B RAB31 RAB32 RAB39B RAB3B RAB3IP RAB5B RAB5C RABGGTB RACK1 RAD23A RAI1 RAI14 RALGDS RALGPS2 RAN RAP1B RAP2B RAPH1 RARG RASAL2
RASSF3 RBFOX2 RBM15 RBM3 RCE1 RELA RELL1 RERE RETREG1 REV3L RFFL RFX1 RGCC RGMB RHBDD1 RHOA RHOBTB3 RHOF RHOQ RIN1 RIN2 RIN3 RIPOR1 RLIM RNASE1
RNASE3 RNASE4 RNASEK RND3 RNF122 RNF144A RNF145 RNF169 RNF181 RNF182 RNF187 RNF24 RNF5 RO60 ROBO4 RPL10A RPL13A RPL14 RPL15 RPL17-C18orf32 RPL18 RPL18A RPL19 RPL21 RPL23
RPL23A RPL26L1 RPL27 RPL28 RPL29 RPL3 RPL30 RPL32 RPL35 RPL35A RPL36 RPL37 RPL37A RPL38 RPL4 RPL41 RPL5 RPL7A RPL8 RPL9 RPLP0 RPLP1 RPN2 RPS10 RPS10-NUDT3
RPS11 RPS12 RPS14 RPS15 RPS16 RPS18 RPS19 RPS2 RPS27 RPS28 RPS3 RPS3A RPS4X RPS5 RPS6 RPS6KA2 RPS7 RPS8 RPS9 RPSA RPSA2 RPTOR RRAGC RRAS RRAS2
RRP12 RRP9 RSPO2 RTL5 RTL8A RTL9 RTN3 RTN4 RTTN RUSC2 S100A10 S100A11 S100A2 S100A8 S100PBP S1PR1 SACK1B SACK1G SACS SAMD4B SAPCD2 SARM1 SARS1 SART1 SCAMP1
SCARB2 SCD SCFD2 SCHIP1 SCRN1 SDC4 SDCBP SEC31A SELENOI SELENOW SEMA3C SEPTIN8 SERF2 SERINC1 SERINC3 SERPINA3 SERPINB6 SERPINE2 SESN2 SF3A1 SF3A2 SF3B2 SF3B5 SFRP1 SFTPA2
SFXN3 SGK1 SGMS1 SGPL1 SH2D5 SH3BGRL3 SH3GL1 SH3RF2 SHB SHROOM3 SIAH2 SIGMAR1 SINHCAF SIRT1 SIRT7 SIX1 SLAIN2 SLC16A2 SLC17A7 SLC20A1 SLC25A11 SLC25A20 SLC25A3 SLC25A32 SLC25A37
SLC25A5 SLC25A6 SLC30A7 SLC35F6 SLC38A1 SLC39A14 SLC39A6 SLC39A9 SLC3A2 SLC4A8 SLC5A3 SLC60A2 SLC6A6 SLC7A1 SLC9A7 SLCO3A1 SLITRK2 SLTM SMAD5 SMARCC1 SMG7 SMIM29 SMN1 SMURF2 SNAPC2
SND1 SNRPA SNRPD2 SNTB1 SNU13 SNUPN SNX17 SNX30 SNX9 SOAT1 SOCS1 SOCS4 SOCS5 SOCS6 SOD2 SOX9 SPECC1 SPEG SPG21 SPHK1 SPIRE1 SPOCK1 SPRY1 SPRYD3 SQLE
SQSTM1 SRC SREBF1 SREBF2 SRF SRFBP1 SRGAP1 SRI SRMS SRPRA SRPX2 SRRM2 SRSF3 SRXN1 SS18 SSR3 SSR4 ST3GAL1 ST3GAL4 ST6GALNAC3 ST6GALNAC4 ST6GALNAC6 ST8SIA2 STAC STAG2
STAM STARD4 STBD1 STC1 STC2 STEAP3 STIM1 STIP1 STK4 STOM STRN STRN3 STT3B STX1A STX3 STX7 SUCLG2 SULF2 SUMF2 SUPT16H SUPT5H SYNC SYNJ2 SYT12 SYT14
SYT5 SYTL2 TAB3 TAC4 TACC1 TACR1 TAF11 TAF1D TAGLN TAGLN2 TANC2 TAX1BP3 TBC1D10B TBC1D17 TBC1D2 TBC1D25 TBC1D5 TBL1XR1 TBX3 TCF7L1 TCF7L2 TCP1 TEAD4 TENM2 TENT5B
TFAP2A TFAP4 TFE3 TGFB1I1 TGFB3 TGFBI TGIF1 THBS2 THEM6 THSD4 THY1 TIAM1 TIMP1 TIMP2 TKT TLE3 TLE5 TLN1 TLN2 TMBIM1 TMBIM6 TMC7 TMCC2 TMCC3 TMEFF2
TMEM158 TMEM164 TMEM184B TMEM185B TMEM219 TMEM231 TMEM267 TMEM87A TMPRSS4 TMSB10 TMSB4X TNFRSF19 TNFRSF21 TNIK TNKS TNNC1 TOB1 TOLLIP TOMM20 TOMM34 TOMM40 TOX2 TP53 TP53BP2 TPGS2
TPI1 TPM2 TPM3 TPM4 TPT1 TRABD2A TRAF3IP2 TRAK2 TRAM2 TRAPPC2 TRIB1 TRIB3 TRIM25 TRIM28 TRIM65 TRIM8 TRIM9 TRIO TRIP6 TRMT112 TRPC4 TSC22D1 TSC22D4 TSPAN13 TSPAN5
TUBA1A TUBA1C TUBB3 TUFT1 TUSC2 TUT7 TWF1 TWF2 TWIST1 TXNDC12 TXNDC17 TXNIP UAP1 UAP1L1 UBA1 UBA52 UBALD2 UBASH3B UBC UBE2C UBE2D3 UBE2F UBE2S UBE2Z UBFD1
UBL3 UBR4 UBTD1 UCHL1 UCK2 UCP2 UGDH UHRF2 UQCR11 UQCRC2 URGCP-MRPS24 URM1 USF2 USP2 USP22 USP36 USP53 UTP25 UTP4 VAMP3 VASP VAT1 VCP VDAC1 VDAC2
VEGFB VEGFC VGLL3 VIM VKORC1 VLDLR VMA22 VPS18 VPS26C VPS28 VPS37B VPS72 WASF1 WASF2 WASF3 WBP1 WBP2 WDFY1 WDR1 WDR54 WDR74 WDR83OS WIPI1 WSB2 XBP1
XRCC6 XYLT1 YARS1 YIF1A YIF1B YIPF2 YTHDF3 YWHAE YWHAG YWHAQ YWHAZ ZBTB18 ZBTB41 ZBTB7B ZBTB8A ZCCHC14 ZCCHC4 ZDHHC3 ZDHHC7 ZEB1 ZEB2 ZFHX3 ZFP36 ZFP36L1 ZFP91
ZFYVE21 ZHX2 ZMIZ1 ZMIZ2 ZNF185 ZNF281 ZNF282 ZNF365 ZNF385B ZNF385D ZNF462 ZNF581 ZNF827 ZNRD2 ZPR1 ZYX
